haloperidol-5563
Homo sapiens, Harmonizome dataset CMAP Signatures of Differentially Expressed Genes for Small Molecules

Set type: small molecule perturbation
Association: gene-small molecule associations by differential expression of gene following small molecule perturbation
Measurement: gene expression by microarray

Increased expression (98):
ACVR1B ADD2 AKAP13 ARHGAP4 ATN1 ATP10B ATP2B4 BLZF1 BMP8A BRINP2 C1QTNF1 CA1 CA5B CADM4 CAV2 CCDC198 CD40 CDC25C CEND1 CNTNAP2 COL19A1 CREBBP CRH CXCL6 CYTH4
DLX2 DMTN DNAH17 DOK1 DRD1 EDNRA EHD2 EPX FAM135A FAM163A FH FN1 GADD45G GCNT4 GJA9 GLYR1 GRM8 GTPBP1 HAP1 HCG4 HDAC7 HPX IGLL3P ING2 JHY
KBTBD11 KIT LDLRAD4 MDM2 MLN MST1R MTCL2 MUC3B MUC6 MYL4 NCR2 NF1 NNAT NOX1 NR3C1 NTRK2 PDE1C PECAM1 PHF3 PLAC4 PODNL1 PON3 POPDC3 PPP1R37 PRKCE
PRND PSAT1 PTH1R SCNN1A SDHB SEMA6D SLC11A1 SNAP25 SNCA STEAP4 SYDE1 SYNE3 TMPRSS4 TMT1A TRMT9B TRPM2 TRPV4 YY2 ZFTRAF1 ZNF37BP ZNF407 ZNF415 ZNF76

Decreased expression (98):
- THOP1 (thimet oligopeptidase 1)
- GMPR (guanosine monophosphate reductase)
- C1orf105 (chromosome 1 open reading frame 105)
- CHKB (choline kinase beta)
- RNPEPL1 (arginyl aminopeptidase like 1)
- FBXW7 (F-box and WD repeat domain containing 7)
- SAMD9 (sterile alpha motif domain containing 9)
- CDK20 (cyclin dependent kinase 20)
- ZNF787 (zinc finger protein 787)
- PIGZ (phosphatidylinositol glycan anchor biosynthesis class Z (Gwada blood group))
- DYRK3 (dual specificity tyrosine phosphorylation regulated kinase 3)
- H2AC18 (H2A clustered histone 18)
- PROCR (protein C receptor)
- PROS1 (protein S)
- CRLF1 (cytokine receptor like factor 1)
- USP5 (ubiquitin specific peptidase 5)
- RAB30 (RAB30, member RAS oncogene family)
- MC1R (melanocortin 1 receptor)
- CHAC1 (ChaC glutathione specific gamma-glutamylcyclotransferase 1)
- KLRG1 (killer cell lectin like receptor G1)
- SLIT2 (slit guidance ligand 2)
- ZNF696 (zinc finger protein 696)
- RSPH14 (radial spoke head 14 homolog)
- ANO10 (anoctamin 10)
- CD82 (CD82 molecule)
- BCAS1 (brain enriched myelin associated protein 1)
- CIDEC (cell death inducing DFFA like effector c)
- UBTD1 (ubiquitin domain containing 1)
- S100A4 (S100 calcium binding protein A4)
- PCDHA9 (protocadherin alpha 9)
- PLEKHO2 (pleckstrin homology domain containing O2)
- FKBP5 (FKBP prolyl isomerase 5)
- MACO1 (macoilin 1)
- VPS50 (VPS50 subunit of EARP/GARPII complex)
- SLPI (secretory leukocyte peptidase inhibitor)
- CDK5RAP2 (CDK5 regulatory subunit associated protein 2)
- ZBTB44 (zinc finger and BTB domain containing 44)
- OR1D2 (olfactory receptor family 1 subfamily D member 2)
- MRNIP (MRN complex interacting protein)
- POLL (DNA polymerase lambda)
- EGFL7 (EGF like domain multiple 7)
- BFSP1 (beaded filament structural protein 1)
- ZNF408 (zinc finger protein 408)
- PLEKHA2 (pleckstrin homology domain containing A2)
- KANSL1L (KAT8 regulatory NSL complex subunit 1 like)
- TMEM120B (transmembrane protein 120B)
- PRRG4 (proline rich and Gla domain 4)
- MTA2 (metastasis associated 1 family member 2)
- GATA4 (GATA binding protein 4)
- NIPAL2 (NIPA like domain containing 2)
- PCOTH (prostate and testis expressed opposite C1QTNF9B and MIPEP)
- KRT15 (keratin 15)
- ARHGDIG (Rho GDP dissociation inhibitor gamma)
- TTC23 (tetratricopeptide repeat domain 23)
- RPL23AP32 (ribosomal protein L23a pseudogene 32)
- MMP9 (matrix metallopeptidase 9)
- LIN7B (lin-7 cell polarity scaffold B)
- PRPH (peripherin)
- PDE6B (phosphodiesterase 6B)
- NRGN (neurogranin)
- RPAP1 (RNA polymerase II associated protein 1)
- ACTG2 (actin gamma 2, smooth muscle)
- RASSF8 (Ras association domain family member 8)
- XYLT2 (xylosyltransferase 2)
- INTS11 (integrator complex subunit 11)
- VIM (vimentin)
- MMP15 (matrix metallopeptidase 15)
- IL15RA (interleukin 15 receptor subunit alpha)
- EFNA3 (ephrin A3)
- WDR62 (WD repeat domain 62)
- FBRS (fibrosin)
- MUTYH (mutY DNA glycosylase)
- ABCA12 (ATP binding cassette subfamily A member 12)
- SDC3 (syndecan 3)
- KLK5 (kallikrein related peptidase 5)
- GAMT (guanidinoacetate N-methyltransferase)
- SPATA2L (spermatogenesis associated 2 like)
- IRF1 (interferon regulatory factor 1)
- RHPN1-AS1 (RHPN1 antisense RNA 1)
- RCBTB2 (RCC1 and BTB domain containing protein 2)
- DGKE (diacylglycerol kinase epsilon)
- PADI1 (peptidyl arginine deiminase 1)
- AKAP12 (A-kinase anchoring protein 12)
- OAS3 (2'-5'-oligoadenylate synthetase 3)
- ENTREP1 (endosomal transmembrane epsin interactor 1)
- RGS19 (regulator of G protein signaling 19)
- MAB21L4 (mab-21 like 4)
- ACBD4 (acyl-CoA binding domain containing 4)
- TARP (TCR gamma alternate reading frame protein)
- POMT2 (protein O-mannosyltransferase 2)
- SH2B3 (SH2B adaptor protein 3)
- USB1 (U6 snRNA biogenesis phosphodiesterase 1)
- NT5DC3 (5'-nucleotidase domain containing 3)
- RALGPS2 (Ral GEF with PH domain and SH3 binding motif 2)
- SMAGP (small cell adhesion glycoprotein)
- PRELID3A (PRELI domain containing 3A)
- MICAL1 (microtubule associated monooxygenase, calponin and LIM domain containing 1)
- ADM (adrenomedullin)
